Set: Pgr KO mouse GSE39920 sample 3080
Species: Mus musculus
Database: Enrichr library Gene Perturbations from GEO
Study: GSE39920
Set type: genes differentially expressed after knockdown, knockout, mutation or overexpression of the named gene
Resource: http://www.ncbi.nlm.nih.gov/geo/

Up-regulated or higher (362):
Abca1, Acly, Acsl1, Actn4, Adcy6, Adipoq, Aebp1, Ahnak, Akirin2, Aldh1a1, Aldoa, Ampd3, Anapc5, Angptl2, Anp32b, Anpep, Anxa11, Apcdd1, Aplp2, Apoe, App, Arf1, Arhgdia, Arl2bp, Arl4c,
Armc10, Atf5, Atp11a, Bcat1, C3, Ca2, Ca3, Cab39, Cadm1, Cavin2, Ccnd1, Ccnl2, Cd164, Cd24a, Cd47, Cd74, Cd99, Cdc42, Cdc42ep4, Cdh16, Cebpb, Ces1d, Cfd, Cfh, Cfhr4,
Chchd10, Chd4, Chtop, Cic, Cidec, Cirbp, Clca1, Cldn5, Clec3b, Clptm1, Cndp2, Cog6, Cox7a2l, Csad, Csnk1g2, Ctsf, Ctsl, Cul1, Cxcl14, Cyb5b, Cyp2e1, Dazap2, Dbi, Dcn, Dctn1,
Ddx17, Ddx39b, Ddx5, Dio2, Dlx5, Dnaaf10, Dnajc10, Dync1h1, Ech1, Eef1d, Eef2, Efnb2, Lbp, Ehmt2, Eif1, Eif3d, Eif3g, Eif3j1, Eif5, Elovl5, Emp1, Eno1b, Enpp2, Nbl1, Epb41l4aos,
Epc1, Ephx1, Ets2, Eya2, F11r, F3, Fam107b, Fasn, Fbln1, Fgfr2, Fkbp4, Fmo1, Fn1, Fndc1, Fth1, Ftl1-ps2, Fxyd3, Gaa, Gabarap, Gabarapl1, Galnt2, Gas6, Gatm, Gdf10, Gdpd3,
Gja1, Gjb2, Gm10845, Gm11353, GM19491, Gm6570, Gnai2, Gpam, Grina, Gsk3a, Gsn, Gstz1, Gtf2i, H1f0, H2-Aa, H2-D1, H2-Eb1, H2-K1, H2-Q2, H2-Q7, H2ac6, H3f3b, H6pd, Hbb-b1, Hdgf,
Hmgb1, Hnrnph1, Hp, Hsd17b11, Hspa5, Hspa9, Htra1, Ice1, Id1, Id2, Ifitm3, Igfbp6, Igha, Ighm, IghmAC38.205.12, Ighv1-54, Ighv1-74, Ighv3-6, Igk-V1, Igkc, Igkj1, Igkv1-117, Igkv12-46, Igkv15-103, Igkv4-58,
Igkv4-59, Igkv4-68, Igkv4-70, Igkv4-71, Igkv4-72, Igkv4-74, Igkv4-91, Igkv6-15, Iglc2, Il10rb, Ing1, Inmt, Irag1, Itm2b, Itm2c, Jchain, Kitl, Klf9, Krt19, Lats2, Ldha, Lipe, Lmna, LOC100505009, LOC544903,
LOC674800, Lpl, Lrp1, Lrrc58, Lsp1, Ltf, Ly6c1, Ly6e, Macf1, Maged1, Map1lc3b, Mapk14, Mapk3, MARC2, Marchf7, Mark2, Mbnl1, Mcm5, Mecp2, Med24, Mfge8, Mgp, Mid1ip1, Mknk2, Mpc2,
Mtch1, Mup5, Myl12b, Napa, Nckap1, Ncor2, Nfe2l2, Nfix, Nisch, Nr1d2, Nrp1, Nucleolin, Numa1, Ogt, Id3, Pabpn1, Pcbp1, Pcbp2, Pcdhga10, Pck1, Pcna, Pdgfa, Pdha1, Pdxk, Perp,
Pfn1, Pigr, Pik3r1, Pkp4, Plat, Pltp, Pnrc1, Pnrc2, Rbp4, Ppp1cc, Ppp2r5a, Prdx1, Prnp, Prpf6, Prpf8, Prss23, Psat1, Ptbp3, Ptp4a1, Ptprf, Ptprs, Pttg1ip, Pum2, Rabac1, Rac1,
Rarres2, Rela, Rere, Retn, Rev3l, Rin2, Rmnd5a, Rnase4, Rnf10, Rnf149, Rpl13, Rpl18, Rpl19, Rpl28, Rpl36, Rpl8, Rps16-ps2, Rps3, Rps5, Rpsa-ps10, Rrbp1, S100a11, Sat1, Sbds, Scarb1,
Scd1, Scd2, Serping1, Sfxn1, Skp1, Slc1a5, Slc25a1, Mup1, Slc25a39, Slc27a1, Slc3a2, Slc44a2, Smad1, Smndc1, Xdh, Sp1, Sppl3, Spred2, Srebf1, Srrt, Srsf2, Srsf5, Ssrp1, Stard10, Tacstd2,
Me1, Tcf4, Tef, Tgfbi, Thrap3, Thrsp, Thy1, Timm23, Timp3, Tkt, Tmem123, Tmem43, Tnpo2, Tnxb, Tpi1, Tprg1l, Trim28, Tspan4, Tspan8, Tuba1b, Tuba3b, Tubb6, Txnip, U2af2, Ubc,
Ubl3, Unc50, Vasp, Vps28, Wfdc2, Xbp1, Xpr1, Zfp362, Zfp36l1, Zfp36l2, Zmynd11, Zranb2

Down-regulated or lower (238):
1810044D09Rik, 2510022D24Rik, 4833439L19Rik, 9530068E07Rik, Abracl, Acaa2, Acod1, Acot7, Acta1, Acta2, Actb, Actc1, Actg1, Actg2, Adh5, Adipor2, Alox12e, Anxa1, Anxa2, Atox1, Atp1b3, Atp5mj, Atp9a, B2m, Basp1,
Bcl3, Bgn, Birc6, Btf3l4, Cacna1b, Calb1, Calca, Calm1, Caprin2, Cavin3, Cd14, Cd9, Chmp6, Ckb, Cldn3, Cnn1, Cnn3, Col15a1, Col1a1, Col1a2, Col3a1, Col5a2, Col6a3, Col9a1, Colq,
Copb2, Cox17, Cox5b, Cox6a1, Cox7c, Creb3l1, Ctla2a, Ctsd, Cyc1, Cystm1, D030029J20Rik, D430019H16Rik, Ddah2, Des, Dmpk, Dpt, Dscaml1, Dstn, Dvl2, Eef1a1, Egln2, Emd, Erdr1x, Etnk1, F2r,
Fars2, G6pc3, Galm, Gm14326, Gm15772, Got2, Gpx2, Gstm1, Gstm2, Gstm3, Gsto1, Gtpbp2, H2bc4, H3c14, Hbegf, Hdc, Hif1a, Hmgcs2, Hnrnpl, Hopx, Hoxa10, Hoxa11, Hoxa11os, Hsp90b1, Htt,
Ier3, Igf1, Igkv8-30, Ihh, Il15ra, Inpp4a, Ivns1abp, Kctd12, Klhl9, Laptm4a, Lgals1, Lhb, Lims1, Lmo4, Lrp2, Lum, Mdk, Med22, Med27, Mme, Mmp14, Mrps7, Msrb1, Mt1, Mt2,
Mtfr1l, Myadm, Myd88, Myh11, Myl9, Mylk, Mypop, Nde1, Nicn1, Npl, Npm1, Nr4a1, Omp, Pam, Pcolce, Pcp4, Pdgfra, Pdlim1, Pdlim3, Pdzk1ip1, Pex11a, Phf5a, Pla2g10, Plac8, Plet1,
Plk3, Plppr2, Pnmt, Polm, Postn, Psd, Ptch1, Ptma, Rack1, Ramp1, Rbfox2, Rbm15, Rbp1, Rcn1, Rdx, Rgs2, Rhoa, Rpl10, Rpl10a, Rpl13a, Rpl21, Rpl22l1, Rpl23a, Rpl3, Rpl37,
Rpl37a, Rpl41, Rpl5, Rpl7, Rpl7a, Rplp0, Rps15a, Rps18-ps6, Rps2, Rps24, Rps26, Rps28, Rps6, S100a10, S100g, Sct, Sec23b, Selenof, Sema6c, Serinc3, Serpina1e, Serpinh1, Sh3bgrl, Shkbp1, Slc25a11,
Slc25a4, Slc2a3, Slc39a4, Smoc1, Smoc2, Snrp1c-ps2, Snrpb, Snrpd2, Sox17, Sox4, Sparc, Spink1, Sprr1b, St6galnac2, Surf4, Tagln, Tbxa2r, Tgfb1i1, Thap4, Tmem119, Tmem165, Tmem250, Tmsb4x, Tpm1, Tpt1,
Tradd, Trp53-ps, Tsku, Tuba1a, Twist2, Txnrd3, Tyms-ps, Uqcrh, Vps26b, Wbp2, Wdr1, Xpnpep1, Zbtb16
